# Tracing Networks Traits Tenet GSE78913 1

Organism: Homo sapiens
Source: Enrichr library RNAseq Automatic GEO Signatures Human
Set type: genes differentially expressed between conditions of a GEO RNA-seq study

Up-regulated or higher (250):
ABCC5, ABHD14A, AC009950.1, AC068279.3, ACAT1, AGO4, AHNAK2, AL136097.1, ALCAM, ALDH1B1, ALDH5A1, ANKRD36BP2, ANO8, ANXA6, ANXA8L1, AP000295.9, ARID3A, ARL2BP, ATG2B, ATG9B, AZGP1, BAMBI, BBS10, BEX2, BRWD1,
BUD13P1, C11orf71, C1QBP, C5orf63, CAMK2N1, CBX6, CCDC107, CCDC78, CCT6A3P, CD68, CDK11A, CFAP92, CH507-42P11.8, CITED2, CLK1, CLYBL, CNTNAP4, COL12A1, COL6A1, COMTD1, CPNE7, CREBRF, CTAGE9, CYB5R3, DCAF4,
DCBLD1, DDIT4, DDT, DDX39B, DHX37, DNAH1, DOCK6, DPH1, DSC2, DSP, DYNC2H1, EEF1A2, EEF2, EIF3C, ENOX1, ENTR1, EPDR1, FAM110B, FAM81A, FBXO22, FERMT1, FKBP2, FN3K, FRMD3, FRMPD2,
FTH1, FTL, FUT3, GAGE1, GAL, GALK1, GALNT3, GASK1B, GCNA, GFUS, GIGYF1, GNG5, GOLGA8A, GREB1L, H2BC21, H3C10, H3C6, HERC2, HES1, HMGA1, HSP90B1, HSPA5, HSPG2, HYOU1, ICAM5,
IDH3G, IDUA, IGFBP3, IPO4, JUNB, KCNC3, KCNN2, KDELR3, KDM3A, LAMA3, LAMC3, LDHD, LDOC1, LPCAT3, LRP1, LTBP4, LTBR, LYPLA2, MAGED1, MANF, MAPK15, MBD6, METTL26, MIDN, MKNK2,
MKRN3, MLKL, MMAA, MMP11, MROH6, MSN, MTRNR2L8, MYC, NBEAL1, NBEAL2, NCR3LG1, NDUFA7, NDUFS5, NEIL1, NLN, NME2, NNMT, NOP53, NSUN5P1, NUTM2A, OBSCN, OPLAH, P4HA1, PABPC1, PABPC1L,
PABPC4, PACS1, PANK1, PARP8, PARVB, PAX1, PDCD4, PDE6B, PDIA3, PDK1, PFKP, PGM2L1, PIEZO1, PIGT, PILRB, PLEKHA8, PLXDC2, PNN, POLR3D, PPFIA4, PPM1H, PPP1R14B, PRMT1, PSKH1, PTPRM,
PTPRU, PYGL, RAB9A, RASA2, RBM7, RCN3, RHBDF2, RILP, RND3, RNF207, RP11-341D18.2, RP11-347C12.1, RP11-38C17.1, RP11-566K11.2, RP11-810K23.10, RPL12, RPL26, RPL28, RPL35, RPL37, RPL4, RPL5, RPL6, RPS2, RPS4X,
RRP12, S1PR3, SCD, SCFD2, SELENOM, SEMA6D, SESN3, SH3PXD2A, SLC25A23, SLC6A9, SLC7A2, SMARCC1, SORL1, SOX4, SPRY1, ST6GAL1, STAG3L5P, SVIP, SYNE4, TAF1D, TARS3, TCEA3, TGIF2, THNSL1, TMC4,
TMEM144, TMEM223, TNFRSF10D, TOP1MT, TPM2, TPTEP1, TRAP1, TTC19, TTC3, UNC93B1, UQCC5, UTP20, UTS2B, VAMP2, VDAC1, VEPH1, VIM, WNT8B, YBX3, ZFP36L1, ZMAT3, ZNF485, ZNF506, ZNF704, ZSCAN18

Down-regulated or lower (250):
ANO10 RNPS1 UBQLN4 TEAD1 CLDN12 SPTLC2 ALG10 GCC2 RAVER2 OTULIN RPA1 RNF169 CDKN2C G2E3 GM2A UBE2Q1 GLUD1 LCOR UBE4B KCTD5 DOLK PIP4K2A HIP1 LARP4 DBF4B
MAU2 MTMR12 CCND1 CRYBG1 SLC39A6 CCDC6 WASL ATP13A3 GALC ATMIN MRGBP PRKACA SLC4A4 EIF4G1 SSH1 ADIPOR2 SUN1 CALM3 IREB2 SENP1 EGLN1 TMEM164 TFAP2C TAX1BP3 CHMP5
APOBEC3B ARRB2 MTCL2 PAG1 ICMT KMT5A LRP12 POLD3 MCM2 VAMP3 E2F7 PABIR2 TMEM184B HMGXB4 CFL1 SPIN1 NEMP1 CLCN5 CA12 PTPN21 FBXL17 TOP2B NDRG3 CBX5 RASSF3
FLOT2 KIAA1191 DDX47 SUZ12 OS9 DMXL1 ZNF362 CABLES2 RAPGEF1 SLAIN2 DPM2 KLK2 MAPK6 ABC13-47488600E17.1 VPS26C IFRD1 TMED4 SLC39A8 UHRF1 RAB30 ATL2 CEP170 XTBD1 DMTN SLC16A10
TMCC1 TRAPPC1 LIN7A PTP4A2 ARL8A AHCYL2 IMPA1 KIF3B EMC1 CHSY1 RTL8C PCBD1 KLF9 PYGO2 SSH2 ATP6V1B2 TGOLN2 TM2D2 WDR26 ALYREF SPCS3 CRTC3 IPO9 CYB5B SENP5
AMMECR1 SLC71A2 DIP2C GHR DNAL4 RHOU WNT7B AAK1 RNF103 ZBTB41 NEURL1B EDC3 ACVR1B ZNF726 LNX2 F11R VPS36 API5 MGAT2 RSU1 DNAJC22 PLEKHB2 CDK16 SOX12 TMEM9B
DBF4 VMA12 MACROH2A1 DUSP16 EFCAB14 KHNYN ANKRD18EP SLC25A32 DEGS1 HOXC6 MARCHF8 PDS5A INTS2 NAPA SLC41A1 CDYL2 TMEM170A RCBTB1 RBL2 APH1B PER3 PPM1F ASF1B UBE2Z SNRPB
GTF2A1 CD276 TRPM8 C11orf58 BARD1 PEX19 KLHDC10 TMEM106C ABHD5 GOLPH3L RBPJ MDC1 BTBD7 TAF5L TDG ERRFI1 ENTREP3 PEX10 RRM2 TEX261 TANGO2 RUSC1 CREBL2 SOCS5 SLC36A1
TBC1D5 SKI RAB22A PIP4K2C NUF2 ARHGEF39 ESCO2 ATXN1L ITGB1 EIF4EBP2 NAA15 PTPN1 NLGN1 KLK3 GINS1 PER2 SAMD8 AC240274.1 ITGA2 STK35 RANBP6 RNF114 PCNX1 HSPBP1 INIP
PPARD DEPDC1 CDV3 SRF BRPF3 ZBTB34 SQSTM1 CILK1 CTDSPL2 TRIM26 CBL NOTCH2 C19orf12 CTDSPL CROT STARD3NL TPM4 GRAMD2B TTYH3 ABHD2 RNF167 NFATC2IP ACTN4 NPR3 SCRN1

Study: GSE78913
